Gene list: CPC006 SW620 6H-dg-041-40.0
Species: Homo sapiens
Database: Enrichr library LINCS L1000 Chem Pert
Set type: genes differentially expressed after treatment with a drug or compound
Resource: https://clue.io/

Up-regulated or higher (182):
AAK1, AASS, ABCA5, ABCF2, ACAA2, ACSBG1, ACTG1, ADAM11, ADAM17, ADCY2, ADH5, ADIPOR1, ADRA2A, ADRA2B, AGAP2, AK2, AKAP13, AKR1B1, ANKRD17, AP1M2, AP2S1, APBB1, APEH, APMAP, AQP1,
ARHGAP33, ARHGAP35, ARID1A, ARPC2, ASAP2, ASB4, ASIC2, ASPN, ASRGL1, ASXL2, ATF5, ATG9A, ATP11A, ATP2B1, ATP2B3, BAHCC1, BAP1, BAX, BCLAF1, C11orf71, C5, CA14, CALM1, CALU, CAPN10,
CAPZA2, CARMIL1, CASP5, CASP6, CAV2, CCDC106, CCDC59, CCHCR1, CCL18, CCL25, CCND2, CCR9, CD244, CD44, CDADC1, CDC14B, CDC40, CDH3, CEACAM1, CEP76, CEP83, CHD8, CLN8, COPS7A, COPZ2,
CREB3L1, CRIM1, CROCC, CTF1, CTIF, CYLD, DAB2, DCAF10, DLGAP4, DNAI2, DNAJB4, DNASE1L1, DNTTIP2, DSG2, DUSP3, DUSP5, EDA, EDEM1, EI24, EIF1AX, EIF4EBP2, EN1, ENPP1, ENTREP3, EPOR,
ERAP1, ESR1, FAIM, FAM149B1, FBXL12, FBXO9, FGF5, FRMPD1, FSCN1, GABRA3, GABRB3, GBA3, GHITM, GK2, GOLGA2, GPR107, GRID2, GRIK1, GYPA, GZMA, H4C4, HCFC2, HEBP1, HEMK1, HIGD1B,
HIGD2A, HINT1, HK2, HLA-DRA, HLF, HLTF, HNF4G, HOMER2, HSD17B11, ICOS, IL22RA1, INPP4A, ITGB3BP, IVNS1ABP, JPT2, KBTBD2, LAP3, LDB1, LRPAP1, LRRC14, MAIP1, MAP3K7, MVB12B, NABP1, NPRL2,
NUP214, PCDH7, PKP3, PNMA2, POLE2, POP4, PPCDC, PRCP, PRKAG2, PTGES, PYCR1, RAC2, RAD50, RBMX, REEP5, REG1CP, SH3BP5, SLC27A3, SMC1A, TCERG1, TMEM230, TMEM59L, UBE2C, UBQLN2, UGGT1,
URI1, UTP14A, VWA7, ZWILCH, ZWINT, ZXDB, ZXDC

Down-regulated or lower (83):
- ACOT7 (acyl-CoA thioesterase 7)
- ACTL6B (actin like 6B)
- ADH5 (alcohol dehydrogenase 5 (class III), chi polypeptide)
- ALDH6A1 (aldehyde dehydrogenase 6 family member A1)
- ALOX5 (arachidonate 5-lipoxygenase)
- ANK2 (ankyrin 2)
- ANPEP (alanyl aminopeptidase, membrane)
- ARFIP1 (ARF interacting protein 1)
- ARHGEF6 (Rac/Cdc42 guanine nucleotide exchange factor 6)
- ASF1A (anti-silencing function 1A histone chaperone)
- ATP6V0A4 (ATPase H+ transporting V0 subunit a4)
- ATP6V1E1 (ATPase H+ transporting V1 subunit E1)
- ATP8B2 (ATPase phospholipid transporting 8B2)
- ATRN (attractin)
- ATRX (ATRX chromatin remodeler)
- BABAM2 (BRISC and BRCA1 A complex member 2)
- BMP3 (bone morphogenetic protein 3)
- CALD1 (caldesmon 1)
- CALY (calcyon neuron specific vesicular protein)
- CAMSAP2 (calmodulin regulated spectrin associated protein family member 2)
- CASK (calcium/calmodulin dependent serine protein kinase)
- CENPA (centromere protein A)
- CHERP (calcium homeostasis endoplasmic reticulum protein)
- CHI3L1 (chitinase 3 like 1)
- CIZ1 (CDKN1A interacting zinc finger protein 1)
- CNTNAP1 (contactin associated protein 1)
- COPB2 (coat protein complex I subunit beta 2)
- DAXX (death domain associated protein)
- DFFB (DNA fragmentation factor subunit beta)
- DKC1 (dyskerin pseudouridine synthase 1)
- DNAJB1 (DnaJ heat shock protein family (Hsp40) member B1)
- DNPH1 (2'-deoxynucleoside 5'-phosphate N-hydrolase 1)
- EDNRA (endothelin receptor type A)
- EED (embryonic ectoderm development)
- EGFR (epidermal growth factor receptor)
- EID1 (EP300 interacting inhibitor of differentiation 1)
- EPRS1 (glutamyl-prolyl-tRNA synthetase 1)
- ERBB2 (erb-b2 receptor tyrosine kinase 2)
- EVA1B (eva-1 homolog B)
- EZR (ezrin)
- FKBP4 (FKBP prolyl isomerase 4)
- G3BP2 (G3BP stress granule assembly factor 2)
- GABBR1 (gamma-aminobutyric acid type B receptor subunit 1)
- GM2A (ganglioside GM2 activator)
- GPAA1 (glycosylphosphatidylinositol anchor attachment 1)
- GPD2 (glycerol-3-phosphate dehydrogenase 2)
- GRM8 (glutamate metabotropic receptor 8)
- IGF2R (insulin like growth factor 2 receptor)
- IL11RA (interleukin 11 receptor subunit alpha)
- IL12A (interleukin 12A)
- IMPG1 (interphotoreceptor matrix proteoglycan 1)
- IPO7 (importin 7)
- ITPK1 (inositol-tetrakisphosphate 1-kinase)
- ITSN1 (intersectin 1)
- JAK1 (Janus kinase 1)
- KAZN (kazrin, periplakin interacting protein)
- KIF14 (kinesin family member 14)
- KIFBP (kinesin family binding protein)
- KLK13 (kallikrein related peptidase 13)
- KNOP1 (lysine rich nucleolar protein 1)
- LAMA3 (laminin subunit alpha 3)
- MCOLN1 (mucolipin TRP cation channel 1)
- MELK (maternal embryonic leucine zipper kinase)
- MYL9 (myosin light chain 9)
- NALF2 (NALCN channel auxiliary factor 2)
- NOX1 (NADPH oxidase 1)
- NPAS2 (neuronal PAS domain protein 2)
- NRF1 (nuclear respiratory factor 1)
- NTRK2 (neurotrophic receptor tyrosine kinase 2)
- PFKL (phosphofructokinase, liver type)
- PKLR (pyruvate kinase L/R)
- PTK2 (protein tyrosine kinase 2)
- RAB27A (RAB27A, member RAS oncogene family)
- RETREG2 (reticulophagy regulator family member 2)
- RUVBL1 (RuvB like AAA ATPase 1)
- SGF29 (SAGA complex associated factor 29)
- ST3GAL5 (ST3 beta-galactoside alpha-2,3-sialyltransferase 5)
- STAT5B (signal transducer and activator of transcription 5B)
- SYNRG (synergin gamma)
- TAF6 (TATA-box binding protein associated factor 6)
- TIMM17B (translocase of inner mitochondrial membrane 17B)
- TMEM258 (transmembrane protein 258)
- WSB1 (WD repeat and SOCS box containing 1)
